Silenced gene: ULK3
Species: Homo sapiens
Database: CM4AI KOLF21J CRISPRi Gene Perturbation Atlas, Harmonizome

Up-regulated genes (229):
INSM1 THRSP DEFB134 SPINK13 TF RFPL1 SCCPDH NACA2 ACSL5 GDF6 AADACL4 ACHE MYT1 FOXJ1 PERM1 SHLD3 P2RX2 SCYL2 PXT1 SP9 SLC16A11 GIMAP4 MGST2 PPEF1 ROPN1L
ABCA6 PLGLB2 RNF224 LOXHD1 NRAS GPD1 CHCT1 PDC RRM2 GAGE10 RNF227 LVRN NIBAN1 TTBK1 OLFM4 PRSS57 SLC35E2B SPHK1 KCNS1 C22orf23 TCFL5 KBTBD2 PATE1 CHMP4A S100A14
CCL5 RBBP6 KLHL1 TLR5 CRTAM ABCC2 SPMAP1 FABP1 STARD6 CAPN8 OR10A2 PRSS21 ARSI ANKRD33 SPEF1 LGALS7B C1orf105 AZIN2 CX3CR1 SLC30A5 MYPOP HEPACAM REP15 PNLDC1 LONRF3
NDUFA10 CNGA4 MAGIX SAA2 PRDM16 HTR1F FRMPD2 FIBIN MAP2K4 C6orf58 EBLN1 ADAM12 C5orf46 ULBP1 PIWIL1 B4GALNT1 URB2 TIMD4 CXCL2 LIPH SH2D1A ZBED6 UTP14A MAST3 SLC39A12
GPR21 PCDHA2 CLDN18 SLC5A7 SLC25A31 SYNGR4 CATSPER4 EBF4 ANXA1 TMEM196 TMA7B SACK1A DOCK7 CRIP1 FADS6 ADAD2 FAM81B PACRG METTL2B CHRM3 CRYBB3 DNAJC5G FAM237B MYO1E TDRD6
IDI2 SMPD3 CYP3A43 COX6B1 NPIPB8 OR9H1 PCDHA7 GRP A1CF TTC16 DLL4 MAGEC3 EDN3 GRIN1 TNNI2 C1QTNF9B NAGS INSL4 ARL9 IFT70A DNAAF19 GBA3 TMPRSS7 TWIST1 LRRN4
PUDP FUBP3 RABEPK PTPRG MFAP5 SVEP1 PRR35 PRB3 MC4R KLF4 RHEX PCDHAC1 MRPL40 NSMAF SERINC4 TBX1 ANKRD63 DKK1 EPCIP GPBAR1 C1orf174 LRRC51 POLR2I CABCOCO1 MAMLD1
SLC2A7 OR56A1 AZU1 CA7 PRRX1 ALDH9A1 PTGER1 TTC9B SLC25A28 BCL2L15 SMIM38 ANKRD62 ACSBG2 SLC38A3 HCRTR2 SPDYE6 CABP4 WNT3A PWWP3B SGCG BDKRB1 RASGRF1 CMSS1 NUTM2F AKNAD1
OTOS PHIP OTC PCDHGB3 MEIKIN APLF PCDHB11 HARS2 MTA1 ACADL ZGLP1 CACNG3 THBD GOLGA6B NRGN RASD2 ASAH2 PIGX MPPED2 PYGO2 MS4A12 OPTC FXYD4 ASB12 MYZAP
ACE CSNK2A3 PLPP4 PINX1
